# CLNS1A

Organism: Homo sapiens
Source: CM4AI KOLF21J CRISPRi Gene Perturbation Atlas, Harmonizome

Up-regulated genes (276):
TTC22, C10orf90, HHIPL2, ABHD15, GNLY, OR2AT4, SMIM43, SHC4, XPR1, H3C1, CDC50A, NOTCH2NLR, NELFCD, C10orf67, ZNF791, LTB4R2, PIERCE2, LAPTM4B, KISS1, DCHS2, SCIMP, PAX5, GJA5, C11orf16, ZNF678,
ZNF582, HAS1, TOMM20L, TAL2, LTB, CD22, EMC4, GPR31, PCDHA13, POU2F3, TRAM1L1, LYG1, PLK5, IFI27, PPP1R3D, KRTAP13-4, RUMY2, DNAAF1, CPO, RNF222, FPR1, DYNC2LI1, CA4, SEMG1, GLRA3,
DNAI1, TNFRSF13B, NLRP1, PEBP4, PKP1, ECEL1, TRPM1, APPL2, CRB1, ODAD1, GRM2, SPTBN5, ABCA9, PCDHGA1, HMX3, GARIN1B, METTL16, CHST5, L3MBTL1, ABCG8, ART1, NECTIN4, NAPEPLD, NPIPA6, DGKD,
EMILIN1, IL11RA, DCDC2B, RADX, FMR1NB, PGM5, CATIP, OGG1, TPSB2, EBF3, H4C12, SUCO, RSPH4A, TBATA, GPC6, SLC2A9, DIO1, HSF5, TAF13, GABRA4, PRB4, PGA5, CFAP52, HS3ST5, CAPS,
CCDC121, BBS9, NOD2, C18orf63, DMP1, NOL3, ZNF541, OR2J3, PRSS3, TDRD10, CCDC17, INSYN2A, TBC1D3L, OSTN, GDPD4, C5, RAP2A, CD177, PAQR8, FAM151A, CCDC85A, PABPC1L2A, DAW1, ZNF354C, NEIL3,
ENPP3, ZNF560, MBD3, TRAF3IP3, CNGB3, SMLR1, BBC3, DGCR8, SLC47A2, ARL16, TMC3, TIMD4, KLK13, CRACDL, DUSP6, ELFN2, TPTE2, SLC22A14, C8orf58, ACTC1, CFHR5, G6PC1, CCN6, NPR2, MUC19,
CCDC175, KIAA0753, ADGRD1, C1orf87, AVP, R3HCC1L, ZNF492, TNFRSF19, ERVFRD-1, SAG, TNN, C3orf49, SERPINB3, TMEM200B, TUBA4B, MEIG1, CCR4, PSD, ILDR1, SYF2, KCNN4, DYRK1A, AKAP3, TP63, UTRN,
TMEM184A, HIC1, ADAM33, KDF1, UNC45B, OTP, XKR4, TEX101, FRMPD2, CARMIL3, MMP12, RGS22, VPREB3, P2RX1, PEAR1, ZMAT4, LUC7L3, CCNA1, LIPJ, OPN3, SLC6A12, WFDC1, FXYD2, GJA4, NPY1R,
OAF, RABGGTB, NTRK1, NTM, CCDC38, GLUD2, NFKBIL1, CD8B2, TMEM255A, CASP10, MPP4, TRIM15, PPBP, TLR3, DPY19L1, FBLN7, CPNE3, TMEM191C, TMEM161B, C5orf47, SFN, TMCO2, HYAL1, SEMA6D, MAN2B2,
TNMD, MUC6, CXCR4, TMC8, TGM1, CLEC17A, B9D2, NPY2R, BRICD5, AQP4, CD226, HGF, FOXJ1, ZNF98, TBX18, SLC49A3, LEFTY2, MPIG6B, OTX1, UNC45A, HCRT, LAMB4, NPIPB12, CCIN, SEPTIN2,
POTEF, TMPRSS4, CFAP206, KCNIP3, PCDHGB4, CCDC106, BSN, ENSA, BLACAT1, CD300A, HBQ1, RUMY1, CCNG1, EDNRA, ADAM12, KIAA2012, WIF1, EMILIN3, SMPD1, ROBO4, LCT, TIE1, CCDC71, ZNF646, TCEA3,
NCF1
